# AD-42-VF57_0.01uM

Organism: Homo sapiens
Source: Harmonizome dataset NIBR DRUG-seq U2OS MoA Box Gene Expression Profiles
Set type: drug perturbation
Association: gene-drug perturbation associations by differential expression of gene following drug perturbation
Measurement: gene expression by RNA-seq

Dose=0.01uM, [[[[(2R,3S,4R,5R)-5-(6-amino-2-propylsulfanylpurin-9-yl)-3,4-dihydroxyoxolan-2-yl]methoxy-hydroxyphosphoryl]oxy-hydroxyphosphoryl]-dichloromethyl]phosphonic acid, P2RY12 (P2T) Antagonists targeting P2RY12 (Novartis, 5310954)

Increased expression (4):
- UBC (ubiquitin C)
- APRT (adenine phosphoribosyltransferase)
- PPDPF (pancreatic progenitor cell differentiation and proliferation factor)
- GNA12 (G protein subunit alpha 12)

Decreased expression (1):
ASB8

Link: https://pubchem.ncbi.nlm.nih.gov/compound/5310954
